Gene set: BRD-K26636241
Species: Homo sapiens
Database: Harmonizome dataset LINCS L1000 CMAP Chemical Perturbation Consensus Signatures
Set type: small molecule perturbation
Association: gene-small molecule associations by differential expression of gene following small molecule perturbation
Measurement: gene expression by L1000 assay

Increased expression (283):
LOXL3 AJAP1 RIGI C1orf35 ALOX15B RAD52 DRD5 SIRT6 TEDC2 CSH1 KCNB1 PSMD1 CTDP1 ZNF446 RNF41 SNRPA NTSR2 ZNF34 RANBP3 SLC2A9 CBFA2T3 ZBTB33 TIAM2 FAM153A ACTR5
SECTM1 SLC7A4 HMGXB3 TRAIP HHLA2 SRM HIF3A PDZK1 CD300C AAMP CDC6 MBOAT7 BCL2L10 MMP28 PRDX6 DIDO1 PTENP1 MLNR CDT1 AMPD2 GNB1L ATP5F1D IGSF1 OR2J3 PCDHA6
YWHAH-AS1 UGT2A3 PIM2 HRH3 PPP2R5D TNFSF9 H3C1 CNTN6 RNF114 CDH7 CGB3 MIIP E2F1 HLA-G ADPGK RFX1 CHD1L ADRM1 GNB3 CDK5RAP1 H4C1 SERPINB2 IFI27 ADAMTS13 IL6R
TTLL4 CELA2B POLQ KLHL18 CDC34 TOP1 PKMYT1 CTNNBL1 XRCC3 ROS1 UBN1 NEIL3 ADISSP ATP5F1B LDB1 CARS2 REEP2 BMP7 DFFB DOT1L GNRHR PCDHB8 CAPN6 PSPN RUSC2
NUCB2 GPR50 AIRE FOXE3 CLDN6 AUNIP DLX2 TIMM22 TMEM161A PACC1 SAMHD1 GHSR GSK3A DPPA4 AGTR2 STYK1 ACSBG1 XCR1 PNOC MRNIP ZNF8 PCNT SLC26A6 P4HB DDX27
IQCH DEPDC5 SQOR NHERF4 ORC1 INCENP PARP11 BCAN KHSRP MYB KLK5 CDH4 CHIA BECN1 UBE2S OR2S2 PDE6A B3GALT5 STIMATE USP4 POU2F2 TLR8 GDF9 NKIRAS2 ATG13
PPDPF ASMTL PITPNM3 IFNA8 IKZF3 RNF185 DHRS9 INTS11 CTNNBIP1 EPHA7 AP3B2 NFX1 GTPBP10 ILKAP SLC6A12 NDUFS3 FAM117A NOC2L OR2J2 PPP1R10 NOL9 CTSE AMBRA1 PPP2R2D TEX12
MPIG6B CHST8 CCND3 EPHB6 GNAZ SMARCC1 GLYAT EPB41 UBTD1 FAM120C DISC1 SLC6A8 GALR3 ALPG MC3R CLN6 SPTBN5 MOS NFRKB C11orf21 CALB2 GPR25 GALR2 DPP6 OGFR
MYL1 SRY KLC2 TUBG1 PKD2L2 THOP1 TRIM46 SEPTIN2 PWWP3A MAST2 SGTA MC5R IL12RB2 GIT1 OR11A1 FRY KIR3DL3 RPLP2 TTC21B AP2S1 DCTN1 MPZ FUT7 GLA PIAS1
RPUSD2 KIR2DS4 PRRG2 TRAF3IP3 CCT2 UBA52 CIC UPF2 CLCN2 GJB5 CCNP TNFRSF21 AMH NRDE2 SNRNP70 SOSTDC1 CDC45 SPIB AP4E1 C3orf52 SUV39H2 NUP133 CDC16 SNRK NOX3
HYOU1 GHRH MACROH2A1 ING4 RAC2 DHX35 HJURP PDIA3 PMM1 KCNK13 RPL13 OCRL GYPC SLC17A3 ADM2 SLC66A3 SPICE1 RHOBTB2 MAFG PGPEP1 CARD8 NDUFA3 RPAP1 ZNF814 MYOM2
TRPV6 APEH MX1 CPA2 MFSD12 VRK3 SOCS2 NUP98

Decreased expression (231):
FERMT2 HADHB ACTA2 SOD2 ITGA9 COL4A1 ETFB NTRK2 ANGPTL2 CRTAP TMX1 ERO1A TMEM106B NAV2 HIF1A LUM ACTR3 BACE1 DAPK2 ITGAV MAGEA3 CHD9 ECT2 VBP1 LYPLA1
DPY19L4 NUP54 SLC4A7 VAPA GMFB COX7A1 VAMP7 NCKAP1 OXSR1 RBMS3 NCALD SSX1 LAMTOR3 SUPT7L RB1 MAGEH1 PRPS2 NRAS MOCS1 SDC2 FZD1 SCRN3 WFDC1 MAD2L1 ARHGAP5
EIF4E HSBP1 BDH2 ARSJ MEAF6 UBA2 BACE2 MAN2B1 MAP1B TENM4 SUMO4 NID2 SLC25A46 CCDC90B PPP4R1 SSPN SRPRB DENR VEZF1 MARCKS HMGN4 RAB5A THAP12 OXCT1 EPB41L2
LIN7C MAP4K3 DNAJC12 RPAP3 DDR2 AHR ENC1 SOS2 MAPK1IP1L PDCL ATP6V0A4 DEK BICD1 ZWINT KCNQ1 LY96 CYRIB TAGLN PDGFRA LY75 TWF1 COLEC11 TMEM260 PLCB4 COL4A3
GNG10 PDCD2 SMARCA1 ALDH6A1 C1D TRAF5 SCCPDH CX3CL1 CNKSR1 UTP18 CRIPT CDK1 METTL18 MTMR2 RTRAF PSMB1 ICAM3 SMS PDE1A IMPA1 GOLGA2P5 SEH1L TSEN2 TTC28 ADAM12
LYRM1 AP5M1 RAB33A CD58 TMLHE AQP6 B3GALNT1 APOLD1 WIPF1 ACTL6A MARCHF6 EXD2 CRYZ LEPR FOXA2 FPGS PSMG1 S100A13 PLA1A ECM2 SOCS1 FMR1 ADCY3 PPFIBP2 RFK
DIMT1 TMEM135 BAZ2B HDDC2 CDH11 MAN1C1 TANC2 GFPT2 TNFRSF9 MBTPS1 TRAF1 WSB2 C1QA CCDC6 MTSS1 CLASP2 KHDRBS3 MRTFB ZNF443 IRS1 NEMF SMAD9 DENND2B ALOX5AP CREBL2
MSH6 AHI1 CXCL2 PCNX4 AP1AR COX11 AGL FPR1 BMI1 TCEAL1 GAL3ST4 RAB28 ENOPH1 SLN HLTF TIMM9 CTTN SMYD2 PAIP1 UST CDKN3 MLXIPL EDNRA VEGFA NDUFA5
ZNF415 LRRN3 STAC DARS1 KCTD3 QKI LMF1 YIPF4 ANK2 RAD21 VPS13B PHF11 G3BP2 DRC8 ARHGEF5 MAP2K6 MYL12B GOLT1B HES1 ERH COL3A1 DDX11 SLC25A32 PPP2R5C PLEKHF2
G0S2 CNIH1 PSMG2 PCNA ZNF410 VLDLR
